Compound: piribedil
Species: Homo sapiens
Database: DSigDB
Evidence: expression signature from Connectivity Map microarrays

Down in HL60 cells (3):
PCM1, PRKAR2B, RPE

Up in HL60 cells (3):
- EGR1 (early growth response 1)
- RPS11 (ribosomal protein S11)
- JUN (Jun proto-oncogene, AP-1 transcription factor subunit)
